# Regulation of cancer cell response to immune system in HuP-T3, CAR T cells 4 Ratio of effector cells/target cells

Organism: Homo sapiens
Source: BioGRID ORCS
Library: Brunello (human) (CRISPRn, knockout, Cas9)
Format: Pool, positive and negative selection
Genes scored: 20080
Analysis: Log2 Fold Change (L2FC)
Hit criterion: Score.2 (p-Value) > 1.3
Study: Hagel KR (2022), PMID 36548402

KO of hit genes with a positive log2fc show enrichment in populations exposed to CAR T cells suggesting KO of the gene confers resistance to T cells|KO of hit genes with a negative log2fc show depletion in populations exposed to CAR T cells suggesting KO of the gene confers sensitivity to T cells

Hits (884):
MSLN, GPAA1, PIGT, FADD, FAS, PIGW, PIGL, PIGS, SNRPA, CASP8, PIGP, DNM2, PIGA, PIGV, AP2M1, PGD, TFAP4, PIGC, PIGK, BAX, AP2S1, SMARCA4, PIGU, BID, INTS12,
COPS6, COPS4, PIGH, COPS3, PGAM1, LOC643576, LOC642969, NFKBIA, PIGM, DPH3, COPS2, CEP350, PIGO, VARS1, HNRNPA2B1, GPS1, PMAIP1, DPM1, CDKN2AIP, ILF2, MYC, PIGX, RPS15AP24, RPS15AP19, RPS15AP11,
PELO, KHDRBS1, SMARCB1, COPS5, PIGQ, HUWE1, ARID2, ALDOA, PGK1, SLC25A3, FNTB, PGAM4, VDAC2P5, SKP2, KTI12, RPP30, DPM3, UTP20, TSR1, XRN2, ELAVL1, THAP1, ATP5PDP1, DDX10, USO1,
CASP3, VDAC2, MOCS3, PDCD10, NOC4L, ABT1, RPS28, TPI1, MRPS15, CTPS1, CARNMT1, AAGAB, NOL10, INTS6, NOL6, ILF3, PBRM1, RPS15A, AHCYL1, SGF29, TBL3, PRELID1, PPIH, UTP23, DHX9,
CKS1B, ENO1, GATAD1, WDR46, PCF11, PRMT1, PIGF, RFK, NAT10, COPS8, SEPTIN7, PHC1P1, OTUD6B, PDPK2P, ATP5F1EP2, MAP4K4, FASTKD4, WDR43, RPS16, ZEB1, MRPL32, RPS28P7, RPS4X, RRP7A, CEP43,
PGP, BRIX1, UTP3, GMPS, ANKRD11, HSD17B10, ATP5PF, BUB3, DOHH, COQ5, POLR3K, FBXW7, CHD8, DYRK1A, IPO9, DDX52, STAT6, POLR1B, VHL, CHURC1-FNTB, EIF4E, HMGB1P5, PLK1, MLST8, REXO2,
EXOSC2, COQ2, GAPDH, IMP3, BTF3L4P1, HMGB1, ATP5F1E, EEF1G, ERCC3, RPS19, BTF3L4P2, POP1, BTF3L4P3, PNO1, GLRX5, GATB, NPY1R, UTP4, HMGB1P10, HMGB1P1, MGRN1, COPS9, PSMD13, AASDHPPT, RSL1D1,
TRIT1, NPIPB1P, PPP1R8, RPIA, ARID1A, PPIG, ELF2, MRPS12, PGAP2, UNC119, HMGB1P6, UBE2Q1, SON, POLR3C, RPS20, HDAC3, PSMG2, MRPS34, BTF3L4, POTEKP, ESPL1, MMS19, NOM1, OXCT2P1, WDR75,
TRRAP, RCL1, MORF4L2, DDX47, METTL17, DIMT1, TFRC, RPS2, NPIPB13, NPIPB12, SAMSN1, HSF1, DHX36, ATP5PD, GPR17, RBM11, ATP5F1B, NPIPB4, FUS, MRPS21, MRPL37, GSTCD, ATP5ME, FASTKD5, COX4I1,
ALCAM, PDXDC2P-NPIPB14P, UTP11, CFI, NPIPB6, SRSF6, RTCB, DHX33, VPS13D, DHX29, DCAF7, ZNF500, EIF3H, NPIPB11, MRPS25, SCAF8, ELOVL6, ADRM1, LTV1, TSFM, C16orf96, SEC14L5, PIGY, SCAF4, MRPS6,
NPIPB9, NPIPB8, CCNA2, HAND2, PPA2, RNF151, MFAP1, ATP2B1, ZBTB17, COA5, NPIPB7, PKD1P6-NPIPP1, BDH2, ENPEP, TKT, STEEP1, KIF14, MRPS9, PABPC4L, ATAD2, GRSF1, NDUFA1, PAM16, DHX30, PARS2,
MRPS17, IMP4, NFS1, PHB1, CTBP1, EIF2AK4, KIAA0319L, AATF, CCAR1, CFL1, PET117, FXR1, ANP32CP, NDUFAF1, GAK, ATP5PO, HEXIM1, ELP2, KCNQ4, AIFM1, EPC2, UPF2, MRPL51, NDUFS2, DDX18,
CORO7-PAM16, CLTC, SLMO2-ATP5E, PPIAP3, PPIAP25, PPIAP2, NPIPP1, CTU2, TRMT112, IL4R, NPIPB5, NPIPB3, C4orf46, PIGB, FCF1, SAMM50, ATP5F1A, NRIP1, DIS3, IGF2BP3, CORO7, SUMO1P3, TXNDC12, LEF1, RPLP0,
FKBPL, TFB2M, NDUFS8, WDR36, ISCA1P1, HAPSTR1, RPS3AP47, CACNA1H, RACK1, GLIS2, DCLK2, PPP4C, IRF2, CPSF1, SCO2, MRPL27, DDX49, KRTAP19-3, CAND1, PDE12, PDPK1, ZNF687, NANS, FKBP1A, POLG2,
NPIPB2, NR2C2AP, TMEM87B, TPSG1, NPIPB15, KRT18, CLK2, CARS1, NPIPA1, ADAMTS1, CLK3, RPUSD4, NPIPB10P, CTR9, GRIN2A, KRTAP7-1, NDUFS5, ALDOC, KDM8, NOB1, URB1, NPIPA5, BUD23, PLA2G12A, ITGB1,
MIPEP, JAK1, TIAL1, MEPCE, TMEM242, SIN3B, CYC1, MTERF4, NDUFS6, EARS2, PKD1P3-NPIPA1, TSR2, MTRF1L, CCNH, MRPL40, NACAD, INO80E, TIMM10, KRTAP20-3, GPI, ARHGEF38, CMIP, RARS1, NOP14, RPS14,
GTPBP8, EXOSC5, LSM4, PNPT1, CNOT4, EXOSC4, DUSP12, TLCD3B, GLYR1, ZNHIT3, NPIPA3, NPIPA2, AFG2A, ANK2, POLR3H, TANK, PYROXD1, GABPA, ELP5, COL25A1, HBS1L, MRPS16, MRM2, KCTD5, MPLKIP,
RRH, MYH9, ANKRD39, PWP2, GCN1, RBMS1, C16orf89, MRPL20, NDUFB9, PKD1P4-NPIPA8, OXCT2, WDR77, UQCRC1, ARFRP1, TMEM114, DHX37, RPUSD3, NPIPA9, ITPRIPL2, LCK, GART, TRIM61, NDUFB10, CTDSPL2, POLR1D,
DNAJC2, PKD1P1, KCTD10, NPNT, MTX1, ELP6, CAMK2D, NPIPA8, NPIPA7, RPS3AP6, DARS2, ETNPPL, PKD1P5-LOC105376752, DPY19L1, RPL31, TUFM, TOMM20, STRADB, BOLA2-SMG1P6, BOLA2, CSNK1D, CORO1A, TIMM9, PRDM10, EIF3I,
ZKSCAN2, PDSS2, TP53TG3F, TP53TG3E, TP53TG3D, TP53TG3C, TP53TG3B, TP53TG3, LOC102723713, LOC102723655, GNL3, RPS27A, BUB1, KRR1, TBC1D3P2, NOP58, NDNF, NIP7, MTHFD2L, CCDC74B, PRELID3B, SCO1, CYTIP, SSR2, SDHC,
EVA1C, LOC100288966, GTF2H3, POTED, MRPL39, SMC6, LARP7, FH, POLR1C, MYCBPAP, GNB1, ISCA1, SLC9B2, EXOSC1, RPS9, POTEC, YARS1, INTS14, MRPL44, EP400, RAB6D, RPS5, SCTR, RBM26, POTEB3,
LY75, LY75-CD302, UBE2D3, RPS10P26, HOXA10, POTEB2, POTEB, TOMM40, EMSY, SSU72, LOC102723502, PGRMC2, GRPEL1, RPEL1, TBC1D3JP, BMS1, SMN2, SMN1, FIP1L1, RPS3A, UBE4B, SPOUT1, OSBP, NAA20, SEC16A,
SPRYD4, PTCD1, FGA, TMEM220, DCAF1, ATP5MF-PTCD1, FOXD4L1, NUCLEOLIN, RPS17, TARS1, ANAPC2, UTP14A, TBC1D3B, TBC1D3G, CYB5R4, TBC1D3L, TBC1D3D, TBC1D3I, ICAM1, TBC1D3H, KLRD1, SNW1, TBC1D3K, POFUT4, ZMAT2,
TBC1D3F, SRP14, SMURF2, MCM7, TBC1D3E, TBC1D3C, TBC1D3, EXOSC10, KARS1, ATR, SETD1A, RFC4, TLE5, TFDP1, CDK2, NAA25, DR1, ORC1, CDC123, CAPZA3, PGBDF, KMT5A, EEF1AKMT1, ATP1A1, RNF145,
PARD6B, LAMTOR5, CHD4, RPS18P13, RPS18P12, USP17L14P, VCAN, PAIP2B, TRAPPC2B, USP17L6P, USP17L19, USP17L15, USP17L20, USP17L9P, USP17L22, SMC4, USP17L13, USP17L5, USP17L30, USP17L29, USP17L28, USP17L27, USP17L26, USP17L25, USP17L24,
ATXN10, USP17L17, CEP295, USP17L18, USP17L11, TRAPPC2, RUNX1T1, ZNF207, PEMT, FBXW11, CIPC, HCN2, KCMF1, PHGR1, MON1A, LOC649352, PTGFRN, TMBIM4, ADSS2, ST6GALNAC5, F8A3, F8A2, F8A1, CST1, STAM,
FRG2C, SLC22A4, ARHGAP4, ARHGEF7, MATN3, NOP53, ADGRE1, EMC2, JSRP1, P2RX5-TAX1BP3, TMED10, METTL14, WDR70, TAP2, CCZ1, WRAP53, SMC1A, C7, PPM1E, ACAD10, PITX1-AS1, DNAJB1, BAZ1B, S100A10, SPECC1L-ADORA2A,
RHBDF2, CCZ1B, CHMP5, ACTR3, ACTG1, STK11, OSBPL7, USP26, MED7, MTHFS, DPY30, VPS28, PPP1R14A, OTULIN, GANAB, CCDC88A, HSF5, ACTR6, SLC7A5, ALDH18A1, USP8, SEC22A, TM9SF2, FGF10, MBD3,
PLGLA, CDCP1, HGS, VPS26A, LPAR2, ZBED8L, PHACTR2, KEAP1, DIP2A, PPHLN1, YEATS4, CD14, TAF8, SMCHD1, COMMD3, TRADD, MEIOC, SRSF10, TENM4, TOB1, ZBTB1, UBA3, GLRX2, ADAP1, NPRL2,
TSPAN9, ERBB4, SYMPK, TENT2, COL1A1, KDF1, ALG9, ARMC6, ALG12, RCC2, PIK3R4, NELFB, CPSF6, MTRNR2L2, CUL1, VPS16, JUNB, SPTLC2, MOSPD2, ITGB5, VMA22, GRP, NUDCD2, MAP2K7, DGCR8,
ZCRB1, PNPLA6, UBE2C, PDIA3, PTPN20, JAGN1, CAMK1, RNF113A, TMEM86A, TRMT61A, PPP1CC, TMSB10, POU5F1B, H1-5, RNF111, ACOT13, DLG4, ATXN7L2, SRF, FURIN, ATP6AP1, IKZF2, WASHC4, TEAD1, TRMT6,
NFIC, RAD17, VPS18, CNNM3, PHF8, RCE1, BABAM1, ATG5, PRMT7, HDAC2, RNF19A, MAP3K7, SENP2, TAF2, UTF1, MED24, UBA5, WTAP, NAA80, USP9X, DOT1L, TOP1, NCOR2, TTC7A, MAPK1,
VMA12, EPG5, MMGT1, AP3D1, NHLRC2, CHUK, VPS37A, PELI1, SMG9, ATG10, IST1, C3orf70, CDC25B, MTA2, UBE2K, SOCS3, STAG2, CHMP6, RNF7, USP34, ABHD17A, ACTR5, SPOP, KDM2A, VPS41,
SRSF11, EMC7, PTPN2, NPC1, ASF1B, CCDC47, PIKFYVE, DCAF5, SHOC2, ATP13A1, TAPBP, ATG101, OR9A2, CMTR1, PTBP1, OVOL2, MIDEAS, EMC6, JDP2, CNOT7, H2AZ1, RBM10, ATG9A, BIRC6, NUFIP2,
TOMM70, MAU2, BRD8, WASHC2EP, CRY1, RELA, ATG3, TRA2B, TCERG1, BCL2L1, 103021294, EI24, ATRX, XPO5, MED16, CABIN1, BRPF1, NELFCD, PFN1, RAB7A, DICER1, EED, PPP2R2A, PAXIP1, ADAM17,
RB1CC1, HIRA, DROSHA, GNA13, MCL1, VPS52, DNTTIP1, XIAP, SERPINB9

Cells: HuP-T3 (Cancer Cell Line)
Setup: T cell exposure, 17 Days, CAR T cells 4 Ratio of effector cells/target cells
Phenotype: cell proliferation
